Gene set: CPC015 MCF7 6H-racecadotril-10.0
Species: Homo sapiens
Database: Enrichr library LINCS L1000 Chem Pert
Set type: genes differentially expressed after treatment with a drug or compound
Resource: https://clue.io/

Up-regulated or higher (9):
APOC4, APOD, ASMT, BOLA1, CACNA1I, CALM1, IL27RA, KIR3DL1, ZNF91

Down-regulated or lower (7):
- ITGB1 (integrin subunit beta 1)
- GFAP (glial fibrillary acidic protein)
- NMT1 (N-myristoyltransferase 1)
- COPS8 (COP9 signalosome subunit 8)
- IFNA14 (interferon alpha 14)
- DTNA (dystrobrevin alpha)
- HAVCR1 (hepatitis A virus cellular receptor 1)
